CDC16
Homo sapiens, Harmonizome dataset CM4AI KOLF21J CRISPRi Gene Perturbation Atlas

cell division cycle 16. This gene encodes a component protein of the APC complex, which is composed of eight proteins and functions as a protein ubiquitin ligase. The APC complex is a cyclin degradation system that governs exit from mitosis. Each component protein of the APC complex is highly conserved among eukaryotic organisms. This protein and two other APC complex proteins, CDC23 and CDC27, contain a tetratricopeptide repeat (TPR), a protein domain that may be involved in protein-protein interaction. Multiple alternatively spliced variants, encoding the same protein, have been identified. [provided by RefSeq, Jul 2008] (NCBI Entrez Gene Database, 8881)

Set type: gene perturbation
Association: gene-gene perturbation associations by differential expression of gene A following perturbation of gene B
Measurement: gene expression by RNA-seq

Increased expression (226):
C1orf87, CFAP47, ISLR, CCNB3, POM121L2, PXT1, LMNTD1, LCN2, CPSF4L, BTC, PPBP, SCGN, MYBPHL, LOC390937, WNT11, TUBB1, DEPP1, CASQ2, KASH5, SMIM31, ADAM12, SFTPB, GJA3, C16orf54, BSND,
SPINK4, LRRD1, RASL10A, PRICKLE4, CLEC5A, LBX2, S100A5, OCSTAMP, ISM2, BPIFA2, TMEM72, TMEM212, SLC6A18, BIRC3, PTGER4, C11orf87, TAL1, NUGGC, ADAMTSL5, ASB17, SLC16A6, SH2D6, BLK, BHLHE40, NOTUM,
HES7, PTGER2, PCDHB4, MAGEA2, CCDC17, LRTM3, GUCY1A1, HTD2, STYXL2, SQOR, SELE, CES4A, HAO2, DDC, NSG2, G6PC1, DUSP29, SPMIP10, LOC114841035, THSD8, LRRC8C-DT, TMA7B, CD8B2, SMIM45, H2BW2,
TNFRSF11B, BNC1, TAF9B, MYOC, APOBEC4, HCN4, MSX1, SLC22A25, CATSPER3, OLAH, CYP2F1, S100B, PLB1, VCX3A, ABCC11, TMEM40, MIOX, MYPN, DOK7, SYT15, LTB, SMCP, TNFRSF19, GALR3, OR52N4,
ERICH4, EXTL1, EFCAB9, SYNE3, ADGRA1, SPANXC, OR9A2, WFDC9, HBE1, CLIC5, ANKRD62, HSPB2, ZMYND10, C10orf120, PCDHGB5, ACOX2, ITGBL1, TMEM132E, HAVCR1, CCDC185, KLHDC8A, PRSS33, SLC6A20, SH2D1A, PFN4,
SPRYD3, SMPD1, GOLGA8N, NT5DC4, TH, TBXA2R, SPI1, VWA7, TIPE2, RGCC, KLK3, SAMD7, TF, MAPK11, TBC1D26, IL37, POTEC, FAM9B, LRRC74B, RNASE6, AGAP2, ZPLD1, CHRDL2, ARMCX6, POU5F2,
FGF18, GAD2, CHRM4, ADAM29, CHAD, TMEM215, POTEI, PIK3C2G, BPIFC, CPLX1, ABCA13, LZTS3, CFP, CNDP1, CYB561, P4HA3, AGFG1, GPATCH8, FNDC5, COL6A6, CASR, CRYBB1, DDHD1, CLK2, CMKLR1,
ANKRD31, TNNI1, OR6A2, BTBD18, MBOAT4, PLBD2, RGMB, FHL2, CFAP20DC, IK, HIP1R, CR2, GNG3, CNTRL, ETV4, ID2, TSHZ1, LMNB2, UBE2A, ZMAT2, OR9H1, ECI1, ZBTB40, RAB20, MIER1,
FZD7, CAPN7, ARL9, CEP104, MRPL48, BBS10, RPGRIP1L, BCHE, SALL4, PPIF, RFC5, EXD2, ANKRD11, RBM14, ELP4, ADM, SMN2, LIG4, XTBD1, ARL6IP5, TEF, KLHL4, PLAC1, PTER, HINT3,
TMEM218

Decreased expression (116):
IFFO1, ZSWIM1, FAM194C, TMEM150C, SLC13A5, CMTM1, CANT1, SPMIP9, CYP26A1, FXYD3, PSD2, GALNT9, GREM2, LCT, DMRTC1, ALOX15B, C1orf146, TMT1B, H4C12, GSG1L, LGSN, GLYCTK, POLR2J2, CLDN5, OR2A42,
GFRA3, ADTRP, CACNA1I, KCNRG, C11orf86, GSG1, C11orf96, TMEM204, NPFFR1, SVOP, KLK14, KCTD21, P2RY11, P2RY13, FIBIN, ENTPD3, LSMEM1, OR4D1, VMO1, ESS2, RBM12, ACADS, TMEM256, ZBTB49, CGREF1,
RIPK4, RFX3, TRAIP, SF3B4, NMNAT2, WDR37, NSMCE4A, NME8, BCKDHB, TNFRSF8, ZNF219, HNRNPA1L2, CDH12, ZBTB12, GINS3, PTGDS, PIGT, SRGAP2C, ERI1, MRPS12, DHPS, NT5C3A, BRD8, SHISAL1, JAKMIP1,
ADGRF3, TBCA, MPND, RRS1, ZNF671, PLP2, NAIP, GPC4, FBXO41, PREB, KRR1, MEGF10-DT, OLA1, IMMT, TPM1, SSBP4, ABTB1, RNF212B, CCT3, CCNK, TMEM259, SRI, BCAM, IL4R, MSH2,
CDH13, APOBEC3B, MIPEP, EEF1AKMT2, IPMK, KCNT2, OBI1, MTERF1, SRRM2, SCAPER, SLC9A5, H2AC12, WDR49, TMED8, GOLGA1, MPP2
